# GSE179974 3 V 4 CARBOPLATIN MOUSE

Organism: Mus musculus
Source: Enrichr library RummaGEO DrugPerturbations 2025
Set type: genes differentially expressed after treatment with a drug or compound
Resource: https://rummageo.com/

Up-regulated or higher (1102):
Rictor, Fth1, Ly75, Rnf19b, Klf7, Rnf169, Manf, Ero1a, Errfi1, Usp37, F10, Rlf, Xpnpep1, Rmp64, Ube2f, Metap1, Srgn, Agpat4, Zkscan6, Prelid2, Ptgs2, Icam1, Ttc19, Plpp3, Fas,
Hdac1, Vhl, Tapt1, Tmed2, Ldha, Pno1, Rab11a, Traf1, Sav1, Smad6, Mrpl32, Pfkp, Apba3, Ppp2r1b, Dtx2, Matcap1, Jdp2, Derl2, Cacna1d, Mxi1, Nupr1, Rgcc, Mgat4a, Pgs1, Psma4,
Dner, Hsd17b12, Psen1, Pdia4, Tmem63a, Bst1, Cd1d1, Ufd1, Pnrc1, Mief1, Rundc1, Pla2g7, Ppm1n, Lyve1, Mreg, Phyh, Wtap, Klhl12, Aqp9, Gpr18, Mlxipl, Cxcr5, Traf3, Phospho1, Npepps,
Traf3ip2, Gspt1, Mcl1, Ak4, Raf1, Adgb, Dmxl2, Sqstm1, Kdm6b, Rbis, Il6, Ppp4r2, Slc16a1, Cmklr1, Dst, Abhd11, Gck, Erich2, Tgfbi, Cops5, Tigar, Plbd1, P4hb, Cct3, Daam2,
Wnt6, Ubp1, Cct6a, Pf4, Eif4ebp1, Cryzl1, Stk17b, Slc30a9, Dusp1, Zfp654, Gpr180, Tmem119, Rab11fip1, Slx4ip, Tyw5, Emc7, Vmp1, Emc6, Aoc2, Nr4a2, Nrg1, Cav1, Psme3, Zswim4, Tigd2,
Llph, Malt1, Sinhcaf, Coq10b, Sh3bgrl2, Heatr9, Huwe1, Fbxo33, Hapstr1, Sqor, Klk9, Atp1b3, Rabgef1, Gtpbp4, Naa25, Mrpl52, Sgms2, Xkr8, Zbtb21, Arl5c, P4ha2, Alkbh5, Myd88, Ltb4r1, Mtf1,
Amhr2, Ccnl2, Eif4g2, Tmem39b, P4ha1, Mettl6, Ppp1r15a, Abhd17c, Ctsc, Nodal, Copa, Ripk2, Ift20, Ostn, Mocs1, Cd44, Cpd, Rap2c, Rev3l, Stard5, Fastkd1, Ctsz, Picalm, Serpinb2, Zbtb7a,
Rnd3, Marcksl1, Acta2, Heatr1, Best1, Gpr68, Cbln3, Calr, Pelo, Ass1, Slc25a15, Dcun1d3, Rasgrf1, Timm8b, Rac2, Nfil3, Mocs2, Ccdc92, Crybb1, Samd4b, Sdad1, Fkbpl, Hspa4, Slc31a2, Setd5,
Nfe2l1, Dcn, Ifrd1, Spred3, Hdlbp, Eloc, Sec22b, Csn1s1, Tor1a, App, Fbxo22, Bdp1, Gipr, Mphosph6, Ncf4, Vsx2, Pik3cb, Zmynd15, Ist1, Baz1a, ZNF558, Csrnp1, Tnfaip2, Tm9sf4, Tes,
Ell2, Gstt4, Sbno2, Ikbke, Crtc3, Prdm2, Nxf1, Acvr1b, Tnfrsf1b, Gorasp2, Ets2, Sod2, Tgif1, Mefv, Myadm, Relb, Midn, Msrb1, Atp6v0a2, Zdhhc6, Ppp4r1, Alg11, Mdm2, Emilin2, Nadk,
Tlr2, Plekha3, Impdh1, Ubash3b, Dnmt3l, Prkrip1, Uqcrb, Smim3, Egln3, Luc7l, Slc11a2, Aebp1, Nr1h3, Gp6, Slc25a33, Nploc4, Ugp2, Ptpre, Mea1, Chid1, Ccdc71l, Map4k4, Ppme1, Glrx, Etv1,
Ube2j1, Rnf4, Pecam1, Hk2, Smg7, Garin1a, Lcp2, Foxp4, Atp6v1e1, Atp1a1, Mafg, Gpat3, Rhbdf2, Fbxo38, Psmd6, Nrg4, Psmc1, Eva1b, Cln5, Hax1, Tnfsf9, Polr1g, Procr, Syn1, Mmp25,
Senp5, Rbm28, Ifitm5, Acvrl1, Uba1, Pdxp, Mthfd1l, Tmem131, Ube2o, Brpf1, Tnip1, Cd38, Prelid3b, Psmb3, Ghitm, Gpr35, Prkar2b, Zdhhc18, Itgb8, Ap3s1, Rhog, Rab12, Creg2, Pmpca, Gopc,
Tdg, Mcfd2, Zbtb18, Myl12b, Acp2, Il13ra1, Ric1, Atp5f1b, Sdhd, Ncf2, Tmc3, Trim13, Pid1, Naa35, Tmem165, Polr2d, Aifm2, Slc2a1, Il1a, Mmp19, Arrdc4, Pde4b, Donson, Pfkl, Dnajb4,
Elk3, Il4ra, Psmb5, Atg9a, Lox, Gsr, Marchf1, Ccl5, Gxylt1, Pgd, Lpar1, Pak1ip1, Mcoln2, Lrrc8d, Rasip1, Cdk8, Ripk3, Pdk1, Il1rl2, Sec23b, Src, Adgrf1, Rasa2, Kpna1, Txnl4b,
Vcp, Slc30a6, Adora3, Lpcat2, Il36g, Spsb4, Kdm4b, Nlrc4, Fos, Piga, Ggta1, Pgk1, Pgam1, Hc, Osgin2, Jarid2, Ginm1, Dnajc21, Traf2, Ggh, Spire1, Zdhhc5, Diaph1, Prmt5, Sack1e,
Ap3m1, Sde2, Casc3, Snapc1, Ankrd17, Dcaf1, Diras2, Gtf2h5, Tmem170b, Adgre1, Blcap, Ciao2a, Plekhg1, Prkcsh, Slc35c1, N4bp1, Pik3r6, Higd1a, Nlrp3, Nod2, Ccdc88b, Ifitm10, Tmem183a, Pim1, Slc39a4,
Adh5, Sra1, Msr1, Uspl1, Trib3, Fgr, Surf4, Tma16, Adora2a, Smurf1, M6pr, Steap4, Tnfaip8, Cd200, Stat3, Tiparp, Cpne1, Airim, Ftsj3, Dhx33, Rassf6, Arl1, Appl2, Ccl2, Hsp90ab1,
Csf2rb, Rybp, Suco, Itgb2, Atp5mk, Ywhab, Stt3a, Slc25a28, Psma3, Lrp10, Grem1, Il1b, Rps27a, Smim15, Plpp1, Thbs1, Atp11a, Tnn, Mphosph10, Kpnb1, Jun, Hacd3, Eif4g1, Chd7, Cox17,
Ly96, Hif1a, Nfat5, Smad2, Snx6, Itgam, Sar1a, Kmt5a, Tbk1, Camta2, Slpi, Ubxn8, Utp4, Ppp2ca, Leng1, Brwd1, Hsp90aa1, Gpkow, Myl4, P2ry2, Dlst, Cyfip1, Egln1, Xpo1, Cfb,
Eef1e1, Mvp, Agtrap, Slc7a2, Tbc1d9, Stard7, Blzf1, Bola3, Radx, Zfp276, Stk40, 4833439L19Rik, Prokr1, Btg3, Arhgdib, Cebpb, Mllt6, Gde1, Atp6v0c, Sccpdh, Sntb2, Spats2, Hspa9, Orm1, Jmjd6,
Smndc1, Tmem67, Smap1, Fam53c, Adam17, Itga5, Leo1, Mcub, Slc15a3, Rfxap, Alas1, Cripto, Tnfaip3, Gpalpp1, Bsg, Il20rb, Mrm3, Dhx38, Ehd1, Ciart, Filip1l, Rnf121, Nrdc, Tnnc1, Mmp14,
S100a8, Slamf6, Cybb, Ddit4, Psmc5, P2rx4, Pstpip1, Sec23ip, Trip4, Sdc1, Csde1, Ext1, Tnfrsf1a, Eif4e, Immt, Msl1, Nfkbia, Rest, Psma1, Ywhag, Hcfc2, Itga1, Trem1, Dpy19l3, Psmd4,
Sar1b, Map1b, Fabp7, Fosl2, Uso1, Mgarp, Senp6, Khnyn, Ttc39c, Sfr1, Rnasek, H2ac19, Sh2b2, Cd80, Mrpl39, Gjc3, Entpd7, Tgds, Rad17, Slc39a7, Socs3, Tmbim4, Hexim1, Fam162a, Lancl3,
Vamp5, Med10, Etv6, Csnk1a1, Ndel1, Syt5, Ctsh, Cldnd1, Pilra, Utp11, Me2, Vps37a, Acsl1, Psen2, Hyou1, Kdm5b, Wdr75, Ptges, Olr1, Gys1, Prrc2c, Pip4k2b, Atp2a2, Cd53, Ano6,
Poldip3, Slc19a2, Pfdn6, Psmd3, Nap1l5, Rnf149, Gclm, Cflar, Timm17a, Arid5a, Adm, C1qtnf3, Rrn3, Smpdl3b, Crem, Klhdc10, Gnl1, Dclre1b, Clcf1, Agl, Ptpn9, Smtnl2, Psma6, Ywhaz, Mif,
Ugdh, Larp1, Slc41a2, Spred2, Cdv3, Fat4, Antxr1, Ppp2cb, Psmc6, Has1, Slc49a3, Ubqln1, Mlst8, Rpl7l1, Cd164, Psmd11, Syk, Spaca6, Prdx1, Calu, Lamc1, Sdhaf2, Chtop, Ifnar1, Trib1,
Ndufab1, Tmem42, Ampd3, Cd274, Ms4a8a, Tent4b, Pim3, Gcnt2, Dok2, Upk3b, Nap1l4, Rab20, Vcam1, Mmp2, Pofut2, Chpf, Psma5, Dock7, Igsf6, Ptpn11, Mix23, Rnd1, Pygl, Pip5k1a, Mmp9,
Abce1, Ppig, Fmnl2, Sipa1l1, Gtf2e2, C1rl, Dennd4a, Dlat, Pla2g4a, Fbxo30, Gbe1, Rgs11, Tpi1, Tlr6, Lrrc25, Cstb, Hk1, Bnip3, Ttc39b, Insl6, Dctn4, Cox5a, Zfp830, Rmc1, Bcar1,
Rpn1, Susd6, Vcan, Runx3, Nus1, Batf, Sbds, Arv1, Phactr4, Lsm12, Ttc13, Psmd5, Psmg1, Pi4k2b, Rps27l, Rnf182, Pabpn1, Plk3, Vdac3, Tfg, Ift57, Clec4d, Cnot7, Odad4, Stau1,
Gnb1, Copg1, Ube2a, Cinp, Slc35a1, Kdm2a, Kdm3a, Map2k4, Tmem127, Me1, Msn, Tnf, Dynll1, Sec63, Ankrd66, Sltm, Psd, Tjp1, Vdac1, Ccng1, Coq3, Slamf8, Pigq, Aldh1a2, Smg8, Napepld,
Hmox1, Jak2, Pde8a, Kdelr2, Sdc4, Psmd7, Lrrc58, Creb5, Whamm, Psmd12, Nampt, Prkaa1, Magohb, Lonp1, Csf3r, Hilpda, Nip7, Fcf1, Psma7, Zfp451, Slc22a4, Taf12, Acsl4, Dmwd, Clybl,
Nfkb2, Sesn2, Slc30a7, Tor1b, Agpat5, Ube2j2, Tnip2, Prkab1, Inpp5b, Plekhm3, Pde5a, Hbs1l, Sptan1, Tpm4, Dusp16, Rras, Nrp2, Rbpms, Kif1c, Clec4e, Ap5b1, Gapdh, Bad, Golt1b, Syt7,
Mkks, Abcc5, Rwdd4a, Mlkl, Rrp1b, Gpr107, Abtb2, Adora2b, Pgm1, Ptger2, Vopp1, Tlcd2, Mrpl45, Zfp263, Scamp1, Eea1, Fam114a1, Tgm1, Ube2k, Faf2, Rasgrp1, Hp, Polr1a, Map2k1, Ahctf1,
Grhpr, Mtnr1b, Mims1, Camkk1, Fpr2, Etf1, Pten, Msantd3, Trim56, Twf1, Cybc1, Agfg1, Phf23, Il23r, Psmd10, Zfp503, Ceacam19, Glyr1, Ppp1r12b, Prr36, Ptgir, Rps6kb1, Stxbp3, Gpat4, Vwce,
Rcor2, Cd52, Flrt3, Srp72, Slc35b1, Maff, Castor2, Bmi1, Dnajc25, Mad2l2, Rab6a, Eprs1, Layn, Kcnc3, Cd302, Dusp6, Cd14, Txnrd1, Sema4b, Tarm1, Dynlrb1, Ccr1, Tbl2, Ralb, Nek9,
ZNG1A, Sec16a, Morf4l2, Dync1li2, Stc2, Atg4a, Slc7a11, Nufip1, Ube2z, Aoah, Adam8, Slc6a19, Zbtb35, Snx10, Phrf1, Ctsl, Skil, Trim7, Rbbp6, Ppp1r3b, Prdx5, Zc3h12a, Rab3gap1, Arg2, Mcemp1,
Sec24d, Galk1, Cdkn2b, Il1r1, TP53BP2, Grip1, Arih2, Nab1, Samd1, Rbpj, Fpr1, Tank, Rnf186, Lcn2, Ifnar2, Tmem248, Eaf1, FCGR1A, Dnajc16, Riok3, Vldlr, Psme4, Ppp1r15b, Esd, Timcc,
Kpna4, Il1rn, Ilrun, Vcpkmt, Relt, Strip1, Rrs1, Srxn1, Ugcg, Fbxl5, Slc35a2, Arap1, Orai2, Stx11, Dhrs1, Snx18, Ssx2ip, Phaf1, Cpne2, Aldoa, Rad23b, Cdc42ep2, Brd2, Vamp4, Usp47,
Hsd11b1, Tcp1, Bltp3b, Psmd2, Slc7a8, Hcls1, Yipf5, Rilpl2, Pfkfb3, Gch1, Rab32, Glipr2, Slc40a1, Junb, Atg16l1, Cycs, Adam9, Gpr84, Birc2, Nfkbie, Gpd2, Irak3, Rabggtb, Elovl4, Abcc1,
Mtmr7, Pcnx1, Braf, Sema3c, Cemip2, Slc31a1, Set, Cxcl16, Dram1, Map3k6, Il2rg, St3gal1, Utp18, Vma22, Supt6, Tob1, Ankrd50, Bcap31, Nab2, Pkm, Phf10, Sec61a1, Ak2, Gas2, Bcl3,
Btbd1, Ndufb1, Tmem132a, Ldlr, Gsap, Txn1, S100a11, Prr15, Fzd1, Bbs4, Lrrc66, Ifngr2, Peds1, Lmo4, Gfpt1, Lipc, Med23, Aldoc, Ier3, Vasp, Six5, Usp6nl, Robo2, Isca1, Enpp4,
Hck, Sptlc2, Cd36, Mmadhc, Cebpd, Cct8, Eed, Eif4e2, Srpra, Nsun2, Boc, Pcid2, Piwil2, Cfp, Tinagl1, Plaur, Ptpn12, Unc5c, Slc11a1, Jag1, Lrrc63, Dhx8, Pla1a, Hspa1l, Hsd17b10,
Slc39a14, Hcar2, Snrnp27, Ccnt1, Mthfd2l, Ptges3, Gja1, Ibtk, Tspan3, Atg5, Slc16a3, Gzf1, Slc48a1, Strap, Acod1, Nfkbiz, Nup54, Pdpn, Lrrc59, Saa4, Lman1, Atxn7l3, Heatr6, Ca13, Slc25a37,
Celsr3

Down-regulated or lower (1639):
2900026A02Rik, 6430548M08Rik, Aagab, Abcb1b, Abcb8, Abcc2, Abcd1, Abcg1, Abcg2, Abhd12, Abhd15, Ablim1, Abtb1, Acaa2, Acacb, Acadl, Acap3, Acat1, Accs, Acox3, Acsf3, Acsl3, Acss1, Actr3b, Adamts10,
Adap1, Adck1, Adcy7, Adgre5, Adgrg1, Adgrg7, Adi1, Adissp, Adprhl1, Adra1d, Adrb1, Adrb2, Agap1, Agk, Ago4, Ahnak, Ajm1, Ak3, Aknad1, Akr1b1, Akt2, Alcam, Aldh16a1, Aldh1l1, Aldh2,
Aldh9a1, Alg10, Alms1, Aloxe3, Als2cl, Amigo1, Anapc15, Ang, Angptl2, Angptl4, Ank, Ank2, Ankmy2, Anks6, Anln, Anxa1, Anxa3, Anxa5, Ap1g2, Ap1s2, Apba1, Apbb1, Apbb1ip, Apbb2, Aplf,
Aplp2, Apobec1, Arap2, Arap3, Arb2a, Arfgef3, Arhgap11a, Arhgap15, Arhgap17, Arhgap18, Arhgap19, Arhgap10, Arhgap22, Arhgap26, Arhgap27, Arhgap32, Arhgap39, Arhgap45, Arhgap6, Arhgap9, Arhgef10l, Arhgef18, Arhgef39, Arhgef40, Arhgef6,
Arhgef7, Arid1b, Arl11, Arl4c, Arl6ip1, Arl6ip5, Armc10, Armc2, Arrdc2, Arsb, Asap1, Asb10, Asb13, Ascc1, Asf1b, Asph, Aspm, Asrgl1, Atad2, Atad5, Atg10, Atg7, Atg9b, Atl1, Atosa,
Atp1a3, Atp2a3, Atp5if1, Atp6v0a1, Atp6v0d2, Atp6v1b2, Atp6v1g2, Atpaf1, Atraid, Rad54l, Atxn10, AU040320, Aunip, Aurka, Aurkb, AW554918, Axl, B3gnt8, B4galnt1, B4galt1, B4galt4, Babam2, Bach2, Bahcc1, Baiap2,
Baiap2l1, Bank1, Bard1, Bbs10, Bbs7, Bbs9, Bcar3, Bcas3, Bcl7a, Bcl9l, Bco2, Bcs1l, Bex3, Bhlhe41, Birc5, Blmh, Blnk, Blvra, Bmp2, Bmpr1b, Bora, Borcs6, Bphl, Brca2, Brd9,
Brip1, Brsk1, Bsn, Btbd2, Btbd9, Bub1, Bub1b, C2cd5, C5ar2, Ca7, Cacna1a, Cacul1, Cadm1, Calcoco1, Calhm2, Calhm6, Calm2, Camk1, Camk2a, Camk2b, Camkmt, Capn2, Capn5, Capn9, Caprin2,
Cpb1, Card11, Cbfa2t3, Cblb, Cbx6, Cbx7, Cbx8, Cc2d1b, Ccdc12, Ccdc163, Ccdc18, Ccdc191, Ccdc34, Ccdc61, Ccdc69, Ccdc77, Ccdc78, Ccdc91, Ccm2, Ccn6, Ccna2, Ccnb1, Ccnb2, Ccnf, Ccr2,
Ccsap, Cd101, Cd109, Cd180, Cd28, Cd300a, Cd300lb, Cd300lg, Cd34, Cd5l, Cd68, Cd79b, Cd83, Cdan1, Cdc20, Cdc25b, Cdc25c, Cdc42ep3, Cdca2, Cdca3, Cdca7l, Cdca8, Cdin1, Cdk1, Cdk14,
Cdk19, Cdk5rap2, Cdk5rap3, Cdkal1, Cdkn1c, Cdkn2c, Cdkn3, Cds1, Celf2, Cenpa, Cenpe, Cenpf, Cenph, Cenpi, Cenpn, Cenpo, Cenpp, Cenpq, Cep112, Cep128, Cep131, Cep164, Cep41, Cep44, Cep55,
Cep57l1, Cep63, Cep68, Cep72, Cep85, Cep89, Cerk, Cers5, Chd5, Chd6, Chn2, Chodl, Chst3, Ciita, Cilk1, Cimap1c, Cip2a, Cipc, Cited2, Ckap2, Ckap2l, Ckb, Cks1b, Cks2, Cldn23,
Clec12a, Clec1a, Clic4, Clip2, Cln6, Clspn, Cmbl, Cmc1, Cmss1, Cmtm1, Cnbd2, Cnksr3, Cnrip1, Cntln, Cntrob, Col15a1, Col4a5, Col4a6, Colec12, Comt, Copz2, Coro1a, Coro2a, Coro2b, Cpa2,
Cpe, Cpeb3, Cped1, Cpt1a, Cracr2b, Cradd, Crb3, Crim1, Crip1, Crls1, Crybg1, Cryl1, Csad, Cse1l, Csnk1e, Cspg4, Csrp1, Ctc1, Ctdsp1, Scp2, Ctnna1, Ctnnbl1, Ctns, Ctsb, Ctse,
Ctsf, Cul9, Cux1, Cx3cl1, Cx3cr1, Cxcr3, Cxcr4, Cyb5r1, Cyb5rl, Cyfip2, Cpn1, Cyp19a1, Cyp27a1, Cyp2s1, Cyria, Dact1, Dagla, Daglb, Dars2, Dbf4, Dbndd2, Dbp, Dcaf8, Dchs1, Dclre1a,
Dctd, Ddah2, Ddb2, Ddx11, Ddx59, Decr1, Dennd1a, Dennd1b, Dennd2c, Dennd2d, Depdc1a, Depdc1b, Dgkd, Dgkg, Dgki, Dguok, Dhcr7, Cit, Dhrs3, Dhx32, Dhx34, Diaph3, Dip2c, Dis3l2, Dkk2,
Dlec1, Dlg3, Dlgap4, Dlgap5, Dmac2, Dmap1, Dna2, Dnah12, Dnah8, Dnajb14, Dnajb7, Dnajc9, Dnase2a, Dnmbp, Dnmt1, Dnmt3a, Dnph1, Dock1, Dock2, Dpcd, Dpep2, Dppa3, Dpy19l1, Dsn1, Dtd1,
Dtl, Dtnbp1, Dusp22, Dusp3, Dusp7, Dusp9, Dym, Dync2li1, DYNLT2, Dzip1, E2f2, E2f7, E2f8, Ebpl, Ect2, Edaradd, Eef1b2, Eef2, Eef2k, Eefsec, Eeig1, Eepd1, Efcab11, Efr3b, Egr2,
Ehd4, Ehf, Eif2d, Eif3f, Eif3h, Eif4ebp2, Eif4g3, Elapor2, Elmo1, Elp4, Emc8, Eme1, Eml6, Emp1, Enc1, Endod1, Endou, Eng, Engase, Enho, Enox2, Enpp1, Enthd1, Epb41l1, Ephx1,
Epop, Eps8l1, Ercc6l, Erg, Ero1b, Esco2, Espl1, Esr1, Etfb, Evi2b, Exo1, Exoc4, Exoc6b, Ext2, Eya1, Eya2, Eya4, Ezh2, F9, Fabp3, Fads1, Fads2, Fads6, Fam110a, Fam110b,
Fam117a, Fam149a, Fam149b, Fam222a, Fam53b, Fancd2, Fance, Fanci, Fancm, Fars2, Fasn, Fat3, Fbln5, Fbxl16, Fbxl17, Fbxo15, Fbxo5, Fbxo8, Fbxw10, Fbxw4, Fcho1, Fcrl2, Fer, Fer1l6, Ferry3,
Fgd2, Fgd4, Fgf11, Fgf13, Fgfr1, Fggy, fh, Fhit, Fig4, Fignl1, Fkbp5, Fkbp9, Flot1, Flt1, Fmnl1, Fmo5, Fntb, Focad, Folr1, Foxb2, Foxm1, Frat2, Frmd4a, Frs3, Fry,
Fsip1, Fto, Fundc2, Fut7, Fut8, Rufy3, Fyn, Gab3, Galk2, Galnt10, Galnt12, Galnt9, Gamt, Ganc, Garnl3, Gas6, Gatm, Gdf11, Gdpd2, Gen1, Gga2, Ggact, Ghrl, Gins1, Gins4,
Git2, Gle1, Glipr1, Glod4, Gltp, Glud1, Gmds, Gmnc, Gmpr, Gna12, Gna15, Gng7, Gnpda1, Gnptg, Gpatch1, Gpd1l, Gphn, Gpnmb, Gpr135, Gpr137b, Gpr146, Gpr155, Gpr15lg, Gpr160, Gpr176,
Gpr183, Gprasp3, Gpsm1, Gpsm2, Gpx3, Grb10, Grin2b, Grk2, Grn, Gsg1, Gsn, Gstk1, Gstz1, Gtf2i, Gtf3c2, Gyg1, H1f10, H1f5, H2ax, H2az1, H2az2, H3c13, Haao, Hacd4, Hadh,
Hadha, Hadhb, Haspin, Haus3, Haus5, Haus6, Haus8, Hdac8, Hdac9, Hebp2, Hectd3, Herpud1, Hes6, Hexa, Hexb, Hfe, Hhex, Hip1, Hivep3, Hmbox1, Hmces, Hmga2, Hmgb2, Hmgn1, Hmmr,
Hmx2, Hpgd, Hpgds, Hprt1, Hpse, Hs1bp3, Hs6st1, Hscb, Hsd17b8, Htr2b, Hyls1, Ica1, Icam2, Icam4, Icos, Icosl, Idh2, Idh3g, Ier5l, Ifi30, Ift122, Ift172, Ift27, Ift46, Igbp1,
Igf1, Igfbp4, Il10rb, Il12rb2, Il16, Ilk, Immp2l, Ing4, Inka1, Inpp1, Inpp4a, Inpp5d, Ints6l, Iqgap1, Iqsec2, Irag2, Irf2bp1, Irf4, Irf5, Irf8, ISOC2, Itga6, Itgb3, Itgb3bp, Itgb5,
Itpr1, Itpr2, Ivns1abp, Izumo1, Jag2, Jup, Kank2, Kansl1, Katnal2, Katnip, Kcne3, Kcnk12, Kcnq3, Kctd2, Kdm2b, Khk, KIAA0040, KIAA0586, KIAA0930, KIAA1217, Kif11, Kif14, Kif15, Kif16b, Kif18a,
Kif18b, Kif19a, Kif20a, Mpp1, Kif20b, Kif22, Kif23, Kif24, Kif26b, Kif2c, KIF4A, Kif5c, Kif9, Kifc2, Kit, Kitl, Kiz, Klc4, Klhl23, Klhl33, Klhl6, Kmo, Knl1, Knstrn, Kntc1, Kpna2,
Krt80, Kxd1, L1cam, Lama3, Lamtor1, Lancl1, Laptm4b, Laptm5, Large1, Larp7, Lbr, Nrl, Ldah, Ldlrad3, Letmd1, Lfng, Lhpp, Lifr, Limd2, Lin9, Lipa, Lmnb1, Lmo2, Lnx2, Lonp2,
Lpar5, Lpin1, Lpl, Lpxn, Lrba, Lrch4, Lrfn4, Lrig1, Lrp5, Lrrc17, Lrrc20, Lrrc27, Lrrc61, Lrrc71, Lsm5, Lsp1, Ly6g6d, Ly86, Lyl1, Lyrm4, Lyst, Macf1, Macrod1, Macroh2a1, Mad1l1,
Mad2l1, Madd, Maged2, Mamdc2, Maml2, Maml3, Mamld1, Man1c1, Man2a2, Man2b1, Man2b2, Manba, Maneal, Map2, Map2k5, Map3k9, Map4k1, Map4k3, Mapk8ip2, Mapre2, Mastl, Matk, Maz, Mbnl1, Mcam,
Mccc2, Mcm10, Mcm6, Mcm7, Mcm8, Mcoln3, Mcph1, Mdh1, Med12l, Med22, Med30, Mef2c, Megf10, Mei4, Melk, Metap1d, Metrn, Mettl13, Mettl15, Mettl17, Mettl27, Mex3b, Mfge8, Mfng, Mfsd11,
Mfsd12, Mgst3, Mical1, Mical2, Micu1, Mid1ip1, Miip, Minar1, Mis18a, Mis18bp1, Misp3, Mki67, Mlf1, Mlh1, Mllt3, Mlph, Mlycd, Mmp11, Mms22l, Mns1, Mob2, Mocos, Morn5, Mphosph9, Mppe1,
Mprip, Mras, Mri1, Mrtfa, Msh2, Msh6, Msl3, Msra, Msrb2, Psap, Mtfr2, Mtg1, Mthfs, Mtmr14, Mtrfr, Mtss1, Mxd4, Myadml2, Mybpc1, Mylip, Myo18a, Myo1e, Myo1f, Myo5a, Myo9b,
Mzf1, N4bp2l1, N4bp3, Nagk, Nap1l1, Naprt, Nat8l, Natd1, Nav1, Nav2, Ncapd2, Ncapd3, Ncapg, Ncaph, Nck2, Nckipsd, Ncoa3, Ncoa4, Ncor2, Ndc1, Ndc80, Nde1, Ndor1, Nebl, Nedd4l,
Neil2, Neil3, Nek2, Nelfa, Nemp1, Neurl1b, Nf2, Nfam1, Nfatc1, Nfatc2, Nhej1, Nhsl1, Nhsl2, Nhsl3, Nicol1, Ninl, Nipal3, Nlrc3, Nlrp10, Nme3, Nnt, Nol4l, Nono, Nos1ap, Nostrin,
Npas4, Npb, Npbwr1, Npc1, Npepl1, Nptn, Nptxr, Nqo2, Nr1d2, Nr1i3, Tec, Nrcam, Nrg2, Nrgn, Nrp1, Nsl1, Nsmce4a, Nsun6, Nt5c2, Nt5dc2, Ntn1, Ntn4, Nubpl, Nudt13, Nudt16l1,
Nudt6, Nuf2, Numa1, Nup133, Nup35, Nup37, Nusap1, Nwd1, Nxpe4, Nynrin, Ocel1, Oip5, Oit3, Olfm1, Olfml3, Oma1, Ooep, Optn, Or5a1, Orai3, Osbpl10, Osgep, Otor, Otud1, Otulin,
Otulinl, Oxa1l, Oxct1, P2rx7, P2ry14, P3h3, Pacrg, Pacs1, Pacs2, Padi2, Pakap, Palb2, Pald1, Paqr4, Paqr7, Parp1, Parp2, Parpbp, Pask, Patl2, Patz1, Pbk, Pbx3, Pcbp3, Pcca,
Pccb, Pcdha6, Pck2, Pclaf, Pcnt, Pcp4l1, Pcsk1, Pcyox1l, Pcyt1a, Pcyt1b, Pdcd4, Pde1c, Pde4a, Pde7a, Pdgfa, Pdgfb, Pdgfc, Pdlim2, Pdlim5, Pdss2, Pdxk, Pdzd7, Pdzk1ip1, Pea15a, Pepd,
Per3, Pfkfb1, Pfkfb4, Pgbd5, Pgm5, Phactr1, Phf19, Phf7, Phka2, Phkb, Phlpp1, Pianp, Pias1, Pick1, Pif1, Pigp, Pik3ip1, Pimreg, Pink1, Pip4k2a, Pip4p2, Pkib, Pak1, Pla2g15, Plaat3,
Plb1, Plcb2, Plcg2, Plcl1, Pld4, Plekhf1, Plekhh2, Plekhm1, Plekho1, Plekho2, Plin3, Plk1, Plk4, Plppr3, Plscr4, Pltp, Plxdc1, Plxna2, Plxnb1, Plxnc1, Plxnd1, Pmf1, Pmm1, Pnpla7, Poc1a,
Poc1b, Poglut3, Pola1, Pole, Polh, Polq, Polr3b, Polr3gl, Pomt1, Ppa2, Pparg, Ppcs, Ppfia4, Ppic, Ppm1e, Ppm1j, Ppp1r9b, Ppp2r5c, Ppp3ca, Ppp6r2, Prc1, Prdx4, Prim1, Prim2, Prkag2,
Prkca, Prkcb, Prkch, Prkg1, Prkn, Prkra, Prnp, Pros1, Proser2, Proser3, Prox2, Prps2, Prr11, Prr22, Prr33, Prr5l, Prune2, Prxl2a, Psd3, Psmg2, Psrc1, Ptchd1, Ptdss1, Tep1, Ptger3,
Ptgs1, Ptk2b, Ptms, Ptpn18, Ptpn22, Ptpra, Ptpro, Pwwp2b, Tns1, Pygb, Qdpr, Qpct, R3hdm2, Rab11fip3, Rab3b, Rab3gap2, Rab40b, Rab4a, Rabgap1l, Rac3, Racgap1, Rad21, Rad50, Rad51ap1, Rad51b,
Rad51c, Rad54b, Ramp1, Rap2a, Rapgef5, Rapsn, Rasa3, Rasd2, Rasgef1a, Rasgef1b, Rasgrp3, Rasgrp4, Rassf3, Rbfa, Rbl1, Rcbtb1, Rcbtb2, Rcc2, Rcsd1, Rdm1, Recql4, Rell1, Reps2, Rere, Rfc4,
Rftn1, Rfx2, Rgs10, Rgs12, Rgs18, Rgs2, Rhoj, Rida, Rin3, Rmdn1, Rmnd1, Rmnd5b, Rnase4, Rnase6, Rnaseh2b, Rnasel, Rnf144b, Rnf166, Rnf167, Rnf180, Rnf26, Rogdi, Rp9, Rpa1, Rpl11,
Rpl22l1, Rpl23, Rpl3, Rpl32, Rpl34, Rpl37a, Rpl4, Rpl6, Rpl7, Rpl7a, Rpp21, Rps11, Rps25, Rps26, Rps27a, Rps3a1, Rps4x, Rps5, Rps6ka2, Rps7, Rptor, Rragc, Rragd, Rrm1, Rrm2,
Rsrc1, Rsu1, Rtkn2, Rtn4, Rtn4rl1, Rtp3, Rttn, Rubcnl, Runx2, S100a4, S1pr2, Sack1d, Samd4, Sapcd2, Sardh, Sass6, Saxo6, Scaper, Scarb1, Scfd2, Sclt1, Scmh1, Scml2, Scn3b, Sdccag8,
Sdk1, Selenoh, Septin6, Septin9, SERHL2, Serinc3, Serpinf1, Sesn1, Sesn3, Aig1, Sez6l2, Sfi1, Sfpq, Sft2d1, Sfxn4, Sgcb, Sgce, Sgo1, SGO2, Sgsh, Sh2b3, Sh2d6, Sh3kbp1, Sh3pxd2a, Shc2,
Shc4, Shcbp1, Shisa9, Shisal2a, Shld1, Siae, Sil1, Sirpa, Sirt2, Ska1, Ska2, Ska3, Slc10a7, Slc13a2, Slc14a1, Slc15a4, Slc16a13, Slc16a14, Slc17a5, Slc17a9, Slc18a1, Slc22a8, Slc24a3, Slc24a5, Slc25a10,
Slc25a13, Slc25a26, Slc26a1, Slc26a11, Slc27a6, Slc29a3, Slc2a3, Slc2a9, Slc30a5, Slc35b2, Slc35f5, Slc35h1, Slc36a2, Slc37a1, Slc37a2, Slc38a9, Slc39a11, Slc39a3, Slc39a8, Slc45a4, Slc46a3, Slc4a8, Slc6a6, Slc7a13, Lat2,
Slc9a9, Slco2b1, Smagp, Smarca2, Smarcal1, Smc2, Smc4, Smg6, Smim14, Smim24, Smpd3, Smyd3, Smyd4, Snd1, Snx29, Snx8, Socs6, Sod1, Sorbs3, Sord, Sorl1, Sox4, Spag5, Spata2l, Spc24,
Spc25, Spdl1, Specc1, Spmip4, Spns3, Sptbn1, Sptssa, Srbd1, Srd5a1, Srgap2, Srpk3, Ssbp2, Ssbp3, Ssc4d, Ssh3, St3gal3, St6gal1, Stab2, Stard8, Stard9, Stau2, Steap3, Stil, Sting1, Stk10,
Stk11ip, Stk26, Stk32c, Stk38, Stmn1, Stmp1, Ston2, Stpg1, Stx16, Stx8, Sulf2, Sun2, Supt3, Susd3, Suv39h1, Suv39h2, Sv2a, Swap70, Syne1, Syne2, Syne3, Syngr1, Syp, Syt3, Tacc2,
Tacc3, Tafa3, Tagap, Tal1, Taok3, Tars3, Tbc1d1, Tbc1d17, Tbc1d19, Tbc1d22a, Tbc1d30, Tbc1d31, Tbc1d4, Tbc1d5, Tbc1d8, Tbccd1, Tbxas1, Tcf12, Tcp11l2, Tctn3, Tdp1, Tdp2, Tecpr1, Tedc1, Tef,
Tektip1, Terf1, Tesmin, Tfdp1, Tfdp2, Tfeb, Tgfbr2, Thnsl2, Thsd1, Ticrr, Timp2, Tlcd3b, Tle2, Tle6, Tlr7, Tmcc3, Tmco1, Tmem106a, Tmem131l, Tmem135, Tmem141, Tmem144, Tmem154, Tmem158, Tmem190,
Tmem191, Tmem202, Tmem218, Tmem229b, Tmem25, Tmem252, Tmem271rt, Tmem273, Tmem35b, Tmem50a, Tmem65, Tmem71, Tmem86a, Tmem94, Tmem9b, Tmpo, Tmtc4, Tnfaip8l2, Tnfrsf11a, Tnfrsf13b, Tnfsf12, Tnfsf13, Tnfsf18, Tnfsf8, Tnik,
Tnrc18, Tns3, Tnxb, Top2a, Topbp1, Tox2, Tpbgl, Tpcn1, Tpk1, Tpp1, Tpra1, Tprg1l, Tprn, Tpx2, Trabd2b, Traf3ip3, Traip, Trappc12, Trappc9, Trem2, Trerf1, Trh, Trim14, Trim16, Trim37,
Trim47, Trim59, Trim68, Trip13, Triqk, Trmt2b, Trnp1, Troap, Trpc4, Trpt1, Tsc22d1, Tspan13, Tspan14, Tspan18, Tspan32, Tspan4, Tspan5, Tspan7, TSSK1B, Ttk, Ttc27, Ttc38, Ttc39a, Ttc5, Ttc7,
Ttf2, Ttyh2, Ttyh3, Tusc1, Txndc16, Txnrd2, Tyrobp, Uaca, Ube2c, Ube2e2, Ube2t, Ucn, Ucp2, Ulbp1, Umad1, Unc13b, Unc93b1, Ung, Usf2, Utrn, Vapb, Vash2, Vav2, Vegfb, Vipas39,
Vps35l, Vps39, Vps41, Vrk1, Vrk2, Vwa7, Vwa8, Vwf, Wars2, Wdfy4, Wdhd1, Wdpcp, Wdr11, Wdr41, Wdr5b, Wdr62, Wdr7, Wee1, Wtip, Wwox, Wwp1, Xkr5, Xpc, Xrcc1, Rad51,
Xrcc5, Xrcc6, Xxylt1, Xylt1, YAE1, Ydjc, Yeats4, Yipf7, Ywhah, Zbed3, Zbtb16, Zbtb45, Zbtb8a, Zc3h4, Zc3h7b, Zcwpw2, Zdhhc14, Zdhhc15, Zfhx3, Zfp367, Zfp385a, Zfp414, Zfp422, Zfp512, Zfp647,
Zfp704, Zfta, Zfyve28, Zg16, Zkscan4, Zmiz1, Zmym3, ZNF282, ZNF395, Zranb3, Zscan2, Zscan29, Zwilch

Study: GSE179974
